Gene set: S0-EE-Y7IR_0.1uM
Species: Homo sapiens
Database: Harmonizome dataset NIBR DRUG-seq U2OS MoA Box Gene Expression Profiles
Description: Dose=0.1uM, 4-(((6S,9AS)-2-allyl-1-(benzylcarbamoyl)-8-((2-methyl-2H-indazol-7-yl)methyl)-4,7-dioxooctahydro-2H-pyrazino[2,1-c][1,2,4]triazin-6-yl)methyl)phenyl dihydrogen phosphate, Wnt signaling inhibitor, Inhibitor of beta-catenin/TCF transcription targeting CTNNB1 (Novartis, 71509159)
Link: https://pubchem.ncbi.nlm.nih.gov/compound/71509159
Set type: drug perturbation
Association: gene-drug perturbation associations by differential expression of gene following drug perturbation
Measurement: gene expression by RNA-seq

Increased expression (22):
- ARHGEF39 (Rho guanine nucleotide exchange factor 39)
- MCM4 (minichromosome maintenance complex component 4)
- GAPDH (glyceraldehyde-3-phosphate dehydrogenase)
- TRIM56 (tripartite motif containing 56)
- RPLP2 (ribosomal protein lateral stalk subunit P2)
- RHOG (ras homolog family member G)
- KRT81 (keratin 81)
- HSP90AB1 (heat shock protein 90 alpha family class B member 1)
- PLCB3 (phospholipase C beta 3)
- C19orf33 (chromosome 19 open reading frame 33)
- LMNA (lamin A/C)
- TAGLN (transgelin)
- NDUFA11 (NADH:ubiquinone oxidoreductase subunit A11)
- RPS5 (ribosomal protein S5)
- GPS1 (G protein pathway suppressor 1)
- HSPB1 (heat shock protein family B (small) member 1)
- KRT17 (keratin 17)
- RPS27 (ribosomal protein S27)
- NDUFB10 (NADH:ubiquinone oxidoreductase subunit B10)
- PHPT1 (phosphohistidine phosphatase 1)
- ATOX1 (antioxidant 1 copper chaperone)
- TNNI3 (troponin I3, cardiac type)

Decreased expression (4):
DHRS2 HNRNPA2B1 NME1-NME2 NFKBIA
